Organism: Mus musculus
Source: Enrichr library RNAseq Automatic GEO Signatures Mouse
Set type: genes differentially expressed between conditions of a GEO RNA-seq study

Up-regulated or higher (250):
AC152063.15, Adgrf1, Adprh, Agxt, Ahsg, Alas2, Ang, Angptl6, Angptl8, Apol10b, Apol11b, Arhgap25, Arrdc4, Asprv1, Tat, Atg16l2, Avpr1a, Bcl2a1a, Bcl2a1b, Bcl3, Bhlhe40, Bok, C6, C8a, C8b,
Ca3, CAAA01147332.1, Cbs, Ccdc162, Ccl19, Ccl4, Ccl5, Cd2, Cd207, Cd209a, Cd3d, Cd5, Cd52, Cd8b1, Cdo1, Cebpb, Ces3a, Cfb, Chka, Cib2, Clec4d, Clec4e, Clec4n, Clu, Cnn2,
Col18a1, Coro1a, Cphx1, Cpn2, Crlf2, Csf2ra, Csrnp1, Cst7, Ctsw, Cxcl16, Cyp2c23, Cyp2c50, Cyp2c54, Cyp2c67, Cyp4f14, Cyp4f15, Dcstamp, Crp, Dusp2, Ecm1, Egfr, Lbp, Elf3, Emp3, Etnk2,
Eva1b, Fbp1, Fga, Fgb, Fgg, Fgl1, Gapdhrt, Gbp11, Gbp2, Gdf15, Gemin8, Gimap3, Gimd1, Gjc2, Gm12178, Gm13464, Gm13889, Gm379, Gm43302, Gm8893, Gm8956, Gpr132, Grb7, Gulo, H2-Aa,
H2-Ab1, H2-D1, H2-Eb1, H2-K1, H2-M2, H2-Q5, H2-Q6, H2-Q7, H2-T23, H2ac18, H3f3b, H4c9, Habp2, Hcn3, Hemgn, Hip1r, Hnrnpa0, Hp, Hpx, Hspa2, Hspb8, Htra4, Hvcn1, Icam1, Id1,
Id2, Ier2, Ier5, Ifitm1, Igfbp2, Igha, Ighv1-72, Igkc, Igkv10-96, Igkv12-44, Igkv6-23, Il1r2, Inmt, Itih1, Itih2, Itih3, Jchain, Jun, Junb, Jund, Kynu, Leng9, Lifr, Lilrb4b, Lipc,
Lrg1, Lsp1, Ltb4r1, Ly6c2, Lyz2, Magix, Meox1, Mgp, Miga1, Mmp3, Mob3c, Mt1, Mt2, Mug1, Mustn1, Myd88, Myl9, Napsa, Ncf4, Nfe2l2, Nfkb2, Nfkbia, Nfkbie, Nherf1, Nkg7,
Nrgn, Oat, Id3, Orm2, Pf4, Pgk1-rs7, Pglyrp1, Pglyrp2, Phlda1, Pkdcc, Pklr, Plac9, Plscr1, Plvap, Podnl1, Ppbp, Pstpip1, Ptprcap, Ramp1, Rasal1, Rasal3, Rasgrp4, Rcl1, Rcn3, Rela,
Relb, Retnlg, Rgn, Rnase4, S100a8, S100a9, S1pr4, Saa1, Saa2, Saa4, Sco2, Sdc4, Septin1, Serpina3n, Serpina6, Sertad1, Sh2d1a, Slamf8, Slc13a3, Slc2a6, Slc43a1, Slco1a1, Slfn2, Sod3, Sorbs3,
Spi1, Spib, Srd5a1, Srgn, Stx1a, Sult1a1, Susd4, Syne4, Tbc1d10c, Tcim, Tcstv6a, Tlr2, Tm4sf4, Tmem140, Tnip3, Trac, Traf1, Trbc2, Trf, Trim8, Upp2, Urad, Ypel4, Zfp579, Zfp708

Down-regulated or lower (250):
Abhd3, Cyp1a2, Me1, Mfsd6, Coro6, Themis, Slc35f2, Mlec, Cyp2a5, Ugt2b5, Slc39a4, Slc40a1, Gm10356, Stt3b, Ugt1a6a, Etnppl, Tfrc, Ptgfr, Bet1, Lipn, Ubap1, Fam13a, Ugt2b1, Unc5b, Ggt1,
Kcne3, Efr3b, Abcg5, Tmem62, Bag2, Entpd5, Tent4b, Gsta5, Chdh, Abcc4, Cbr1, Elovl7, Krt5, Ermp1, Akr1d1, Ces2c, Mt3, Slc25a17, Mthfd1l, Gsr, Tbcd, Ddit4l, Akr1c19, Fbp2, Epb41l1,
Spatc1, Abat, Pgd, Hspa12a, Cd36, Sybu, Usp20, Nln, Rtn4, Cachd1, Slc26a6, Sh3bgrl2, Chpt1, Acsm3, Gclm, Ngf, DUSP13, Ephx1, Heph, Nqo1, Thop1, Phlda2, Pacsin2, Ugt2b34, Gm5526,
Golm2, Htatip2, Srxn1, Serpina4-ps1, Marcksl1-ps4, Oas1c, Acyp2, Slc39a5, Gstm4, Slc35d1, Gucy2c, Gclc, Slc6a9, Spats2, Hycc2, Gsta1, Tekt5, Mrs2, Styk1, Vnn1, Tmprss2, Cbr3, Ly6d, Fech, Pkd1l1,
Cldn1, Tafa2, Rab3d, Gpc1, Ppfibp2, Snhg11, Serpina5, Slc9a6, ADSS, Cav1, Ugdh, Cyp4f39, Cda, Muc13, C2cd2, Gm12502, Zfp37, Prkaa2, Cds2, Pdha1, Abcg8, D630045J12Rik, Mgst2, Blvrb, Pctp,
Slc27a4, Ctps1, Ppp1ccb, Mast2, Gm7463, Maoa, Gsta4, Hkdc1, Amn, Strbp, Vtcn1, Abcc12, Suclg2, Mmgt1, Rarres1, Cyp2a4, Acp7, Prss8, Cgnl1, Plekhb1, Abcc3, Ar, Prdx3, Gldc, Mx1,
Tsku, Sema5b, Degs1l, Ugt2b38, Mrgpre, Pgrmc1, Gipc2, Uba3, Pafah2, Mab21l4, Lrrn4, Cyp1a1, Ppp1r3c, Osbpl3, Ces1g, Them6, Gpx2, Abcc5, Hectd2, Gm14325, Ikbkg, Zdhhc17, Cyp21a1, Pfn2, Slc7a11,
Aox1, Creg1, Cnnm1, Samd4, Cpb2, Meig1, Gstm1, Mmd, Slc16a5, Abcg2, Slc1a4, Serpinb1b, Txnrd1, Cidec, Xkr9, Flacc1, Rec8, Apela, Nudt11, Gstm2, Cat, Ddc, Ces1h, Aqp4, Gstm3,
Prune1, Nrxn1, H2-T11-ps, Abhd4, Ttll7, Eps8l3, Tspan17, Ugp2, Acsm2, Gbe1, Star, Gsta2, Tex2, Mapre3, Pkp4, Rps6kb1, Ugt1a9, Rhpn2, Lrp2bp, Calr3, Tlr5, Gm18635, Tbcel, Dnaaf9, Radx,
Prdx6, Rnf128, Slc25a37, Agl, Aldh5a1, Adora1, Gstm2-ps1, Slc48a1, Zfp174, Slc1a1, Ly6f, Cavin3, Mims1, Slc28a1, Ube2o, Mgst3, Bin1, Abcb6, Npnt, Cyp2f2, Abcb1a, Ptgr3, Ugt2b35, Pgm2, Tubgcp4

Gene list: Nrf2 Downstream Akt Hepatomegaly GSE134188 3
Study: GSE134188
